Gene set: LIME1
Species: Homo sapiens
Database: Enrichr library LINCS L1000 CRISPR KO Consensus Sigs
Set type: genes differentially expressed after knockdown, knockout, mutation or overexpression of the named gene
Resource: https://maayanlab.cloud/sigcom-lincs/#/Download

Up-regulated or higher (242):
ABCA1, ABCA5, ABCG1, ACTA1, ADAMTS5, ADAR, AGTR1, AKAP8L, AKAP9, AKR1B1, AKR1C2, ANKRD11, ANO1, ANXA3, APOD, ARHGEF7, ARL4A, ARPC1B, ATF3, BCHE, BCL3, C1QB, CACNA1D, CAPN3, CD163,
CDKN1A, CEBPB, CEMIP2, CEP350, CHRNA1, CHTOP, CKM, COG7, CRK, CRYAB, CSRP2, CSRP3, CTH, CYP4B1, DES, DKK1, DLC1, DMD, DNAJB2, DNAJC2, DPT, DST, DUSP4, EDNRA, EFHC1,
EGR1, ELF4, ELF5, FAM50A, FIS1, FKBP11, FNBP4, FXR1, GABRP, GAREM1, GDF15, GNAS, GOLGA8A, GOLGA8H, GOLGB1, GREB1, GSDME, GUSB, HECA, HERC5, HERC6, HMBOX1, HMOX1, HOMER1, HPGD,
HSP90AA1, HSPA1A, HSPB8, HSPH1, HTATIP2, IER5, IFI27, IFI44, IFI44L, IFI6, IFIT1, IFIT3, IGF1R, IGF2BP3, INPP4B, IRF7, IRF9, IRS2, ISG15, ISG20, ISLR, JMJD1C, KLC1, KLHDC10, KLHL24,
KLHL41, KRT14, KRT7, LAMB1, LAMC1, LAMC2, LAMP1, LDB3, LGALS3BP, LRRFIP1, MACF1, MAGEA12, MAGEA3, MAGEA6, MAGED2, MAP9, MAST4, MGLL, MICAL1, MLPH, MPDZ, MPPED2, MSLN, MSMB, MSX1,
MT1E, MT1M, MT1X, MTUS1, MVP, MX1, MX2, MYBPC1, MYC, MYH3, MYL1, MYL2, MYOZ2, NAP1L1, NBPF10, NFIB, NNMT, NOTCH2NLA, NPIPA1, NPIPB3, NPY1R, NRCAM, NUDT9, NXN, OAS1,
OAS2, OAS3, OFD1, OXTR, PABPC4, PARP12, PCM1, PDLIM5, PDZD2, PENK, PLA2G4C, PLEKHA5, PLK2, PLPP1, PLXNA1, PROM1, PSME4, RABEP2, RBM26, RBM34, RBMS1, RET, RGS1, RND3, RRAD,
RRAGA, RSAD2, RTN2, RUFY2, RUNX3, SAMD4A, SASH1, SCGB2A1, SCGB2A2, SCUBE2, SETD5, SIK1, SIX1, SLC19A2, SLC24A3, SLIT2, SMC1A, SMPX, SMURF2, SNAPC1, SP100, SPOCK1, SPRED2, STX16, SYNM,
TACC2, TAOK3, TCIM, TENT5A, TES, TFAP2C, TGM2, TIMP3, TNFAIP3, TNFRSF10B, TNFSF10, TNNC1, TNNC2, TNNI1, TNNI2, TNNT1, TPBG, TPM3, TRIP6, TSPYL5, TTC17, TTN, TULP3, UBR4, UCP2,
USP18, USP47, USP9X, UTP14A, WASHC4, WASL, WBP4, WDR45, WIF1, WIPI1, XAF1, ZC3HAV1, ZKSCAN1, ZMAT3, ZNF160, ZNF394, ZNF512B

Down-regulated or lower (250):
ACADM, ACAT2, ACO1, ACTB, ADH5, ADM, AEBP1, AHSP, AIDA, AK4, AKR1B10, AKR7A3, ALDH2, ALDOA, AMD1, ANPEP, APOBEC3A, APOO, ARMC1, ARNT2, AURKB, AUTS2, BCL11A, BEX1, BEX4,
BIRC5, BLNK, BMP4, BSG, CA12, CA2, CA9, CALB2, CALML3, CALR, CAMK2N1, CAMP, CAPZA2, CARHSP1, CASP2, CCNA2, CCNB1, CD200, CD27, CD52, CDC20, CDH1, CDH3, CEACAM7, CHI3L1,
CKB, CLC, CLCA1, CLEC10A, CLEC2B, CLTB, CNN2, CNTNAP2, COL1A2, COMMD10, COMP, COXFA4L2, CPE, CRLF1, CRYM, CRYZ, CSTA, CTNNAL1, CTNNB1, CYB5A, CYP26A1, DCK, DCXR, DHCR24, DHCR7,
DHFR, DHRS11, DHRS3, DLGAP5, DPYSL3, DUOX2, EAPP, EGLN3, EIF1AY, EIF5A, ENC1, EPHA1, ESRP1, FAM162A, FAM3C, FCER1A, FCN1, FERMT1, FGFR3, FGL2, FRZB, FST, FUT8, GAL, GALNT3,
GATM, GCA, GREM1, GSTM3, GSTT1, HBB, HBD, HK2, HMBS, HNRNPL, HPRT1, HS2ST1, HSD11B2, ID4, IDH2, IFRD2, IGFBP2, IGFBP5, IL2RG, IMPA2, INSIG1, JCHAIN, KDM5D, KLHDC8A, KRCC1,
KRT19, KRT6B, LGALS2, LGALS4, LMNB1, LTBP1, LYZ, MAL, MAP3K5, MAP7, MARCKSL1, MAT2B, MDFIC, ME2, MGAM, MMD, MMP12, MSMO1, MXRA8, MZB1, NDRG1, NDUFB5, NDUFB6, NELL2, NHERF1,
NMU, NQO2, NREP, NRGN, NRN1, NTS, NUDT21, OLFM4, P3H2, PAK1, PAX6, PDIA3, PDP1, PDZK1IP1, PEX2, PF4, PI3, PITX1, PLA2G4A, PLAC8, PLEKHF2, PLXNC1, POLB, POLE2, POU2AF1,
PPA2, PPBP, PRDX2, PRKACB, PRKAR2B, PSMB3, PTGS2, RAB20, RAB25, RAD23B, RALB, RANBP1, RARRES2, RCAN2, RCN2, REG1A, RPA3, RPS4Y1, RPS5, RRS1, RUVBL1, S100A7, S100A8, S100A9, SDHD,
SEC23A, SELENBP1, SELENOF, SELENOP, SELENOT, SERPINA1, SERPINE2, SERPINI1, SET, SIRT3, SLAMF7, SLC16A1, SLC39A8, SLC4A1, SLC4A4, SLC6A8, SNRNP40, SPINT2, SPON1, SPRR1A, SPRR1B, SPRR2B, SPRR3, SPTSSA, SRP9,
SSBP2, SSBP3, SST, SSX2IP, STAR, STMN2, SV2A, TBL1XR1, TCL1A, TFDP1, TMEM123, TMEM14A, TMEM14B, TMEM38B, TMT1A, TOX3, TPM4, TPSAB1, TPSB2, UCHL1, UGT2B17, VSNL1, WNT5A, ZBTB18, ZNF395
